BRD-K07859598_Raf1 Kinase Inhibitor I_HA1E_24.0_h_10.0_um
Homo sapiens, Harmonizome dataset LINCS L1000 CMAP Signatures of Differentially Expressed Genes for Small Molecules

Set type: small molecule perturbation
Association: gene-small molecule associations by differential expression of gene following small molecule perturbation
Measurement: gene expression by L1000 assay

Increased expression (53):
1060P11.3, ABCA1, ADH1B, AKR1C3, ALDH1A2, ARL4C, ARMCX2, CA12, CD14, CD163, CD9, CD93, CDCP1, CFI, CKB, CLDN3, CLEC11A, COLEC12, CRYBG1, CSF1R, CTSZ, DACH1, DOCK4, DPM3, EMP1,
EMX2, ESR1, EXOSC4, FBLN1, FEZ1, FHL1, GSTA4, IGFBP4, KYNU, LAMB1, LOC100505650, MEIS1, NAMPT, NQO2, NRP1, PALLD, PCP4, PHLDA1, PLCB1, RAMP1, RGS10, RHOB, RHOBTB3, SPRY1, TIPARP,
TMT1A, WLS, ZFP36L1

Decreased expression (49):
- ANPEP (alanyl aminopeptidase, membrane)
- AQP3 (aquaporin 3 (Gill blood group))
- ATF3 (activating transcription factor 3)
- CLDN10 (claudin 10)
- COMP (cartilage oligomeric matrix protein)
- CREB3L1 (cAMP responsive element binding protein 3 like 1)
- DHRS2 (dehydrogenase/reductase 2)
- DLK1 (delta like non-canonical Notch ligand 1)
- DNAJA1 (DnaJ heat shock protein family (Hsp40) member A1)
- EGF (epidermal growth factor)
- ENC1 (ectodermal-neural cortex 1)
- ENTPD4 (ectonucleoside triphosphate diphosphohydrolase 4)
- FOSB (FosB proto-oncogene, AP-1 transcription factor subunit)
- GADD45B (growth arrest and DNA damage inducible beta)
- GARS1 (glycyl-tRNA synthetase 1)
- GDF15 (growth differentiation factor 15)
- HAPLN1 (hyaluronan and proteoglycan link protein 1)
- HNRNPH1 (heterogeneous nuclear ribonucleoprotein H1)
- HSPA8 (heat shock protein family A (Hsp70) member 8)
- HSPH1 (heat shock protein family H (Hsp110) member 1)
- IGFBP3 (insulin like growth factor binding protein 3)
- INAVA (innate immunity activator)
- KLF2 (KLF transcription factor 2)
- KRT14 (keratin 14)
- KRT17 (keratin 17)
- KRT23 (keratin 23)
- LITAF (lipopolysaccharide induced TNF factor)
- LOX (lysyl oxidase)
- MAGED1 (MAGE family member D1)
- NRN1 (neuritin 1)
- PLAC8 (placenta associated 8)
- PPP1R15A (protein phosphatase 1 regulatory subunit 15A)
- PSAT1 (phosphoserine aminotransferase 1)
- PTX3 (pentraxin 3)
- RAB11FIP1 (RAB11 family interacting protein 1)
- RPS6KA2 (ribosomal protein S6 kinase A2)
- RRAGD (Ras related GTP binding D)
- S100P (S100 calcium binding protein P)
- SARAF (store-operated calcium entry associated regulatory factor)
- SCD (stearoyl-CoA desaturase)
- SERPINE1 (serpin family E member 1)
- SLC39A14 (solute carrier family 39 member 14)
- SORBS3 (sorbin and SH3 domain containing 3)
- SPINK1 (serine peptidase inhibitor Kazal type 1)
- STK26 (serine/threonine kinase 26)
- TFRC (transferrin receptor)
- UCHL1 (ubiquitin C-terminal hydrolase L1)
- XPNPEP1 (X-prolyl aminopeptidase 1)
- ZBTB18 (zinc finger and BTB domain containing 18)
